CPC019 PC3 6H-BRD-K00627859-10.0
Homo sapiens, Enrichr library LINCS L1000 Chem Pert

Set type: genes differentially expressed after treatment with a drug or compound
Resource: https://clue.io/

Up-regulated or higher (21):
ADSL, APOE, C2CD2L, CCDC144A, CTDNEP1, DHRS12, DOCK9, ELK4, ELP3, GTPBP8, HADHA, IGFBP1, ITSN1, KDM4A, LAMA3, PHGDH, PKP3, PLS1, RETREG2, SYTL2, TAF7L

Down-regulated or lower (9):
- BMP7 (bone morphogenetic protein 7)
- CD44 (CD44 molecule (IN blood group))
- CISD1 (CDGSH iron sulfur domain 1)
- CSN1S1 (casein alpha s1)
- DMAC2L (distal membrane arm assembly component 2 like)
- DUSP4 (dual specificity phosphatase 4)
- HNRNPL (heterogeneous nuclear ribonucleoprotein L)
- LPGAT1 (lysophosphatidylglycerol acyltransferase 1)
- ZNRF4 (zinc and ring finger 4)
